Organism: Homo sapiens
Source: Harmonizome dataset CMAP Signatures of Differentially Expressed Genes for Small Molecules
Set type: small molecule perturbation
Association: gene-small molecule associations by differential expression of gene following small molecule perturbation
Measurement: gene expression by microarray

Increased expression (99):
- ABCB9 (ATP binding cassette subfamily B member 9)
- ACSBG1 (acyl-CoA synthetase bubblegum family member 1)
- ADGRA2 (adhesion G protein-coupled receptor A2)
- AKT2 (AKT serine/threonine kinase 2)
- ALOX12 (arachidonate 12-lipoxygenase, 12S type)
- ATP2B4 (ATPase plasma membrane Ca2+ transporting 4)
- BEGAIN (brain enriched guanylate kinase associated)
- CALCR (calcitonin receptor)
- CCDC134 (coiled-coil domain containing 134)
- CD7 (CD7 molecule)
- CDKN2A (cyclin dependent kinase inhibitor 2A)
- CFHR4 (complement factor H related 4)
- CPLANE2 (ciliogenesis and planar polarity effector complex subunit 2)
- CREBZF (CREB/ATF bZIP transcription factor)
- CRIP1 (cysteine rich protein 1)
- CRMP1 (collapsin response mediator protein 1)
- CTSE (cathepsin E)
- CUZD1 (CUB and zona pellucida like domains 1)
- CYP1B1 (cytochrome P450 family 1 subfamily B member 1)
- DAPK3 (death associated protein kinase 3)
- DDX28 (DEAD-box helicase 28)
- DGAT1 (diacylglycerol O-acyltransferase 1)
- DGCR8 (DGCR8 microprocessor complex subunit)
- DHRS12 (dehydrogenase/reductase 12)
- DPF1 (double PHD fingers 1)
- DPY19L1 (dpy-19 like C-mannosyltransferase 1)
- DTX3 (deltex E3 ubiquitin ligase 3)
- DYRK1A (dual specificity tyrosine phosphorylation regulated kinase 1A)
- ELOVL5 (ELOVL fatty acid elongase 5)
- ESR1 (estrogen receptor 1)
- FBXW10B (F-box and WD repeat domain containing 10B)
- FCGR3B (Fc gamma receptor IIIb)
- FGF13 (fibroblast growth factor 13)
- FKRP (fukutin related protein)
- FLOT1 (flotillin 1)
- GLYR1 (glyoxylate reductase 1 homolog)
- GM2A (ganglioside GM2 activator)
- GPRIN2 (G protein regulated inducer of neurite outgrowth 2)
- HECW1 (HECT, C2 and WW domain containing E3 ubiquitin protein ligase 1)
- HIVEP3 (HIVEP zinc finger 3)
- HMGCS1 (3-hydroxy-3-methylglutaryl-CoA synthase 1)
- ICAM2 (intercellular adhesion molecule 2)
- INHBC (inhibin subunit beta C)
- KLRG1 (killer cell lectin like receptor G1)
- LSS (lanosterol synthase)
- MAPK7 (mitogen-activated protein kinase 7)
- MCL1 (MCL1 apoptosis regulator, BCL2 family member)
- MCTP1 (multiple C2 and transmembrane domain containing 1)
- MDM2 (MDM2 proto-oncogene)
- MET (MET proto-oncogene, receptor tyrosine kinase)
- METTL16 (methyltransferase 16, RNA N6-adenosine)
- MFAP5 (microfibril associated protein 5)
- MFGE8 (milk fat globule EGF and factor V/VIII domain containing)
- MIR9-1HG (MIR9-1 host gene)
- MMP16 (matrix metallopeptidase 16)
- MRC2 (mannose receptor C-type 2)
- MTMR3 (myotubularin related protein 3)
- NAB2 (NGFI-A binding protein 2)
- NCOR2 (nuclear receptor corepressor 2)
- NF1 (neurofibromin 1)
- NPM3 (nucleophosmin/nucleoplasmin 3)
- NPR1 (natriuretic peptide receptor 1)
- OMG (oligodendrocyte myelin glycoprotein)
- PCDH8 (protocadherin 8)
- PDE12 (phosphodiesterase 12)
- PGR (progesterone receptor)
- PHEX (phosphate regulating endopeptidase X-linked)
- PKNOX1 (PBX/knotted 1 homeobox 1)
- PLEKHF1 (pleckstrin homology and FYVE domain containing 1)
- PLXNB3 (plexin B3)
- PRMT2 (protein arginine methyltransferase 2)
- PSCA (prostate stem cell antigen)
- RAB5C (RAB5C, member RAS oncogene family)
- RAC3 (Rac family small GTPase 3)
- RBL2 (RB transcriptional corepressor like 2)
- RND1 (Rho family GTPase 1)
- RPL35A (ribosomal protein L35a)
- SETD1B (SET domain containing 1B, histone lysine methyltransferase)
- SIGMAR1 (sigma receptor chaperone 1)
- SLC16A3 (solute carrier family 16 member 3)
- SLC16A5 (solute carrier family 16 member 5)
- SLC1A3 (solute carrier family 1 member 3)
- SMG6 (SMG6 nonsense mediated mRNA decay factor)
- SP1 (Sp1 transcription factor)
- STAT5A (signal transducer and activator of transcription 5A)
- TBXT (T-box transcription factor T)
- THBS1 (thrombospondin 1)
- TICAM1 (TIR domain containing adaptor molecule 1)
- TLE1 (TLE family member 1, transcriptional corepressor)
- TLE4 (TLE family member 4, transcriptional corepressor)
- TLR5 (toll like receptor 5)
- TNFRSF25 (TNF receptor superfamily member 25)
- TPP1 (tripeptidyl peptidase 1)
- TRAF4 (TNF receptor associated factor 4)
- TRIM3 (tripartite motif containing 3)
- TTLL1 (TTL family tubulin polyglutamylase complex subunit L1)
- TTLL4 (tubulin tyrosine ligase like 4)
- VAMP1 (vesicle associated membrane protein 1)
- VILL (villin like)

Decreased expression (97):
STARD8 ZNF442 ABHD18 ARR3 PREX2 TBL1XR1 GPR27 PITPNM1 CSTA IRF6 RHPN1-AS1 B3GNT4 ADGRE5 IFI6 CGREF1 SLPI RALGPS2 ENOX1 JMJD4 TYRP1 MTA2 C5AR2 SERPINA5 CWC25 SLC52A1
LARP6 IL22 LINC03124 GUSBP3 HERC5 CCDC71 GNG4 ABCA12 TGFB1I1 DDX54 LAMA3 BTBD8 CTNNB1 THRAP3 SLCO2A1 FGF4 LOC202181 CDC42EP1 SGTA NECTIN3 GINS4 AMH FLJ22184 ZDHHC14 LRRC37A3
CDKAL1 TRMT2A KIAA0319L PRR4 KIAA0894 MAP3K20 STON1 ZNF652 CEMIP CD80 NXPE3 EPHB6 ZSCAN2 MICALL2 CALML5 MICAL1 SCAI ZNF358 EIF2S3 SIGLEC15 HTR1E ANP32A-IT1 FAM76A MYBBP1A ADAP2
AKAP12 ZNF532 H4C3 GLB1L FGF23 ZNF862 H1-5 GPRASP3 DYM KCNK12 ANKH B3GNT3 CGA TSPYL2 FXYD5 TUBA4B IL1RAPL2 MRPL52 HMOX1 PCDHGA8 SND1-IT1 TRIM68

Gene list: PHA-00851261E-3857
